Organism: Homo sapiens
Source: Enrichr library LINCS L1000 Chem Pert
Set type: genes differentially expressed after treatment with a drug or compound
Resource: https://clue.io/

Up-regulated or higher (79):
- ABL1 (ABL proto-oncogene 1, non-receptor tyrosine kinase)
- ADH5 (alcohol dehydrogenase 5 (class III), chi polypeptide)
- ADRA2A (adrenoceptor alpha 2A)
- ADRA2B (adrenoceptor alpha 2B)
- AK2 (adenylate kinase 2)
- AKR1B1 (aldo-keto reductase family 1 member B)
- ALOX5AP (arachidonate 5-lipoxygenase activating protein)
- AMDHD2 (amidohydrolase domain containing 2)
- APBA1 (amyloid beta precursor protein binding family A member 1)
- APOE (apolipoprotein E)
- ARHGAP28 (Rho GTPase activating protein 28)
- ARID5B (AT-rich interaction domain 5B)
- ARIH1 (ariadne RBR E3 ubiquitin protein ligase 1)
- ATP11A (ATPase phospholipid transporting 11A)
- ATP6V0E1 (ATPase H+ transporting V0 subunit e1)
- ATP6V1E1 (ATPase H+ transporting V1 subunit E1)
- BATF (basic leucine zipper ATF-like transcription factor)
- BTBD2 (BTB domain containing 2)
- C11orf71 (chromosome 11 open reading frame 71)
- CA12 (carbonic anhydrase 12)
- CACNG4 (calcium voltage-gated channel auxiliary subunit gamma 4)
- CACNG5 (calcium voltage-gated channel auxiliary subunit gamma 5)
- CAPN10 (calpain 10)
- CARMIL1 (capping protein regulator and myosin 1 linker 1)
- CBFA2T2 (CBFA2/RUNX1 partner transcriptional co-repressor 2)
- CBLL1 (Cbl proto-oncogene like 1)
- CCL25 (C-C motif chemokine ligand 25)
- CCR9 (C-C motif chemokine receptor 9)
- CDH3 (cadherin 3)
- CDHR1 (cadherin related family member 1)
- CEP76 (centrosomal protein 76)
- CFAP45 (cilia and flagella associated protein 45)
- CHRDL1 (chordin like 1)
- CLPX (caseinolytic mitochondrial matrix peptidase chaperone subunit X)
- CPD (carboxypeptidase D)
- CRISP1 (cysteine rich secretory protein 1)
- DICER1 (dicer 1, ribonuclease III)
- DLGAP4 (DLG associated protein 4)
- DSG2 (desmoglein 2)
- FAM149B1 (family with sequence similarity 149 member B1)
- FBXL12 (F-box and leucine rich repeat protein 12)
- FOXC2 (forkhead box C2)
- GLP2R (glucagon like peptide 2 receptor)
- GPR12 (G protein-coupled receptor 12)
- GYS1 (glycogen synthase 1)
- HDC (histidine decarboxylase)
- HNF4G (hepatocyte nuclear factor 4 gamma)
- HOMER2 (homer scaffold protein 2)
- HTR5A (5-hydroxytryptamine receptor 5A)
- IDUA (alpha-L-iduronidase)
- ITPR1 (inositol 1,4,5-trisphosphate receptor type 1)
- JPT2 (Jupiter microtubule associated homolog 2)
- JUN (Jun proto-oncogene, AP-1 transcription factor subunit)
- LAP3 (leucine aminopeptidase 3)
- LOXL3 (lysyl oxidase like 3)
- MLEC (malectin)
- MNAT1 (MNAT1 component of CDK activating kinase)
- MTHFD2 (methylenetetrahydrofolate dehydrogenase (NADP+ dependent) 2, methenyltetrahydrofolate cyclohydrolase)
- MVB12B (multivesicular body subunit 12B)
- NAXD (NAD(P)HX dehydratase)
- NOTCH1 (notch receptor 1)
- NPTN (neuroplastin)
- OGFOD1 (2-oxoglutarate and iron dependent oxygenase domain containing 1)
- OGFRL1 (opioid growth factor receptor like 1)
- PHKB (phosphorylase kinase regulatory subunit beta)
- PLCE1 (phospholipase C epsilon 1)
- PREPL (prolyl endopeptidase like)
- RAC2 (Rac family small GTPase 2)
- SLC30A10 (solute carrier family 30 member 10)
- SMC1A (structural maintenance of chromosomes 1A)
- SORBS3 (sorbin and SH3 domain containing 3)
- TAOK1 (TAO kinase 1)
- TRIM13 (tripartite motif containing 13)
- UBE2C (ubiquitin conjugating enzyme E2 C)
- UBQLN2 (ubiquilin 2)
- UTP14A (UTP14A small subunit processome component)
- VWA7 (von Willebrand factor A domain containing 7)
- XPNPEP2 (X-prolyl aminopeptidase 2)
- ZNF148 (zinc finger protein 148)

Down-regulated or lower (22):
ZSWIM1, GINS1, CD68, LINC00574, DCTN5, B4GALT7, RETREG2, ZSCAN2, COL8A1, QTMAN, DHRS2, ZSCAN18, COPB2, AURKA, CPNE6, CD8B, ZSCAN5A, CLOCK, LPGAT1, PTPRK, CHCHD7, FBP2

Gene list: CPC014 HT29 6H-c3930-10.0
